Set: BRD-K19220233_JNK-9L_HME1_24_h_3.33_um
Species: Homo sapiens
Database: Harmonizome dataset LINCS L1000 CMAP Signatures of Differentially Expressed Genes for Small Molecules
Set type: small molecule perturbation
Association: gene-small molecule associations by differential expression of gene following small molecule perturbation
Measurement: gene expression by L1000 assay

Increased expression (170):
1060P11.3, ACOT7, ACP5, ADA2, ADAMDEC1, ADCY7, ADD3, ALDH1A3, ALDH2, AMFR, ANO1, AP3S1, ATF3, ATP2B2, BBLN, BHLHE40, BNIP3L, BSCL2, BSG, CADM1, CALB1, CAPG, CCL20, CCL8, CD4,
CD84, CKB, CLDN3, CLEC11A, CLEC7A, CLU, COL11A1, COL3A1, COL6A3, CPE, CTSB, CTSO, CTSS, CTSZ, CTTN, CXCL10, CXCL8, DMXL2, EEF1A2, EGFR, EGR1, EGR3, EIF5A, EPCAM, EPHX1,
FECH, FIBP, FOSB, FTH1, GATAD1, GDE1, GLB1L2, GM2A, GPM6A, GPNMB, GPX3, GRN, GSTM3, GSTP1, GUK1, GUSBP3, HLA-DQA1, HMGN5, HMOX1, HOXA10, HSDL2, ICAM1, IDH2, IER3, IFI6,
IFITM1, IGFBP2, IGFBP3, IGFBP7, IRF1, ISG15, ITFG1, ITM2A, ITPR1, JUNB, KAT2B, KNG1, LDHB, LEF1, LEFTY1, LETMD1, LTA4H, LTBP1, MAGEA3, MAGEA6, MAN2B2, MDFIC, ME1, MLLT11, MMP12,
MMP9, MPP1, MXI1, MYL6B, NR4A1, NR4A2, NTRK2, NUPR1, OVGP1, P4HTM, PARM1, PAWR, PCBP2, PDK4, PEBP1, PLBD1, POLR2I, PPT1, PRKAR2B, PRPS2, PSPH, PTGDS, PTPRD, QPRT, RAB11FIP1,
RAB31, RAMP1, RARRES1, RBP1, RGS16, RGS5, RHOBTB3, RIOK3, RNASET2, RRAGD, RTN3, S100A4, SATB1, SEL1L3, SELENOP, SELL, SERPINA3, SERPINA5, SERPINF1, SFRP1, SFRP4, SHANK2, SLC15A2, SLC35F2, SNX10,
SOD2, SORD, STC1, SYT1, TFAP2B, THY1, TLR4, TMT1A, TNFAIP2, TPD52, TRBC1, TSPAN7, TUSC3, UCP2, VNN1, VTCN1, VWA8, WIF1, XIST, XPNPEP1

Decreased expression (108):
ADRB2, AHNAK2, AHR, ALDH3A1, ARMCX6, ATMIN, AURKA, AUTS2, BAG3, BLCAP, CCNA2, CCNB1, CCNB2, CDC25A, CDCA4, CDCA8, CEACAM5, CEACAM6, CENPA, CSE1L, CSTF1, CXCL14, DCLK1, DDIT4, DLC1,
DNAJB1, DUSP6, EAPP, ETV5, FEN1, FOXO3, GAS1, GINS1, GRIA2, HSPA5, HSPA8, HSPH1, IFI16, IMP3, JADE2, JMJD6, KAT6A, KDM3A, KEAP1, KIF20A, KRT14, KRT15, KRT7, LBR, LRIG1,
MAPK6, MARCKS, MAT2A, MCL1, MCM3, MRPL15, MRPS12, NDEL1, NEDD9, NFIB, NNMT, NOL11, NOP56, NUP62, PCNA, PDCD10, PDGFA, PELO, PIP4K2B, PLK1, PNP, POP4, POU2AF1, PRP4K, PTX3,
PUF60, PUM1, PXDN, RAE1, RPS4Y1, S100P, SERPINB5, SFN, SLC38A2, SLC7A11, SYNCRIP, TACC2, TACSTD2, TCN1, TGFBR2, TGFBR3, TIMM8B, TIPARP, TMPO, TRAM2, TRAPPC3, TRIAP1, TRIM29, TUBA4A, TUBB2A,
TUBB3, TXLNA, UBE2C, UMPS, VCAN, VCP, XBP1, ZFP36L2
